KISS1R knockdown 96h HEPG2
Homo sapiens, Enrichr library L1000 Kinase and GPCR Perturbations

Set type: genes differentially expressed after knockdown, knockout, mutation or overexpression of the named gene
Resource: https://clue.io/

Up-regulated or higher (300):
ABCD3, ACKR2, ACTL7B, ADAM28, ADGB, AGAP2, AKT2, ALG12, ANGEL1, ANK2, ANXA2P1, AP2A2, AP4S1, ARL5A, ASMT, ATG10, ATP1A2, ATP6V0A2, AUP1, BAIAP3, BCL2, BCL2L10, BEAN1, BMAL1, BMP10,
BRAP, BRD9, BRF1, BRSK2, BSDC1, BTRC, C1QTNF1, CACNA1I, CADPS, CAMK1G, CAMTA1, CBFA2T2, CBX6, CCT6B, CD209, CDK5RAP3, CFL1, CHAT, CHD4, CNOT4, CNOT8, CNR2, COL19A1, CPLANE2, CREB5,
CRHR2, CRY2, CSGALNACT2, CSNK1G1, CXCR5, DCTN5, DNAAF1, DNAI2, DNAJC11, DNALI1, DPM1, DRC4, DTNA, DUSP2, DUSP8, DYM, DYSF, EGOT, EIF3F, ELAC1, ELAVL3, ELP6, EMP1, EPB41L5, EPS15L1,
ERH, ERI3, FAM182B, FAM32A, FBL, FEM1C, FER1L4, FNTB, FOXK2, FOXP3, FSCN3, FTSJ3, FUT3, FZD3, G3BP1, GADD45A, GAPDHS, GCGR, GFRA2, GIMAP5, GJD2, GNAT3, GPR3, GPR88, GRP,
GRTP1, GSN-AS1, HIF3A, HLA-DOB, HPS1, HSF2, HUWE1, IL36R, INHBA, INPP4B, INSL3, IQSEC3, IZUMO4, KAT6B, KCND1, KCNE2, KCNJ10, KCNJ9, KCNK7, KLHL18, KLHL28, KPLCE, KPNA1, L3MBTL1, LARGE1,
LCT, LENEP, LILRA5, LIMS2, LINC00260, LINC02249, LOC100287483, LOC157562, LRIG1, LRRC37A3, LRRC40, LY6G6E, LYST, MAFG, MAP2, MAP2K3, MCM4, MCPH1, MDM2, MEPCE, MPST, MRNIP, MRPL4, MRPS12, MSI1,
MST1L, MTRF1, MX2, MYH14, MYH15, MYH4, MYRF, MYT1, NAA35, NAALADL1, NAT8B, NDST1, NDST2, NDUFAF5, NFATC1, NISCH, NLGN4X, NOP53, NOVA2, NPY2R, NSFL1C, NSMAF, NUP188, OLIG2, OR10H1,
OR1F1, OR6A2, OR7A17, OSGEP, P4HB, PABPC3, PAPOLA, PAPSS1, PARP11, PCNX2, PER3, PGBD5, PHAF1, PHLPP2, PIGB, PISD, PKN2, PLA2G4C, PLAGL2, PLCB1, PLCE1, PMAIP1, PPP2R2B, PRAMEF10, PRDM16,
PREPL, PRKCE, PRKX, PRPH2, R3HDM1, RANBP17, RAP1A, RBM10, RBM26, RBMXL2, RDH14, REG3A, REPS1, RGS6, RGS7, RIPOR2, RNASE2, RPGR, RPL18, RPP30, RPS23, RPS24, RPS3A, RPS6, RRP12,
SEC24A, SEMA6D, SEPTIN2, SH3BP4, SIX2, SLC12A4, SLC12A6, SLC22A2, SLC38A3, SLC49A3, SLC66A2, SLIT3, SNIP1, SNN, SOX30, SPATA2, SPOCK2, SPTBN5, SSTR1, STAU1, STIMATE, SUGP1, SUZ12P1, SYBU, SYN1,
SYN3, SYT11, TAPT1, TASL, TET3, TF, TIAL1, TMEM222, TMEM53, TMSB4Y, TMX2, TNFSF18, TNK1, TNKS2, TNNI3K, TOX, TPD52L2, TRAPPC6A, TRAPPC9, TRIM3, TRIM8, TRIP11, TRMT1, TRPM3, TSHZ2,
TTC9, TUBA1B, UBE2A, UBE3A, ULK4, UPK2, WDR73, WNT5A, WNT7A, WSCD1, WSCD2, XPNPEP3, ZBED4, ZBTB20, ZBTB22, ZC3H14, ZKSCAN5, ZNF205-AS1, ZNF211, ZNF223, ZNF224, ZNF287, ZNF460, ZNF669, ZNF701

Down-regulated or lower (300):
MBOAT2, SLC35A3, CYP2C19, ZNF536, CAPN10, FGF6, CTSD, PDCL, GRIP2, BBC3, EPHA3, RCE1, QPCTL, CDK7, ALOX12B, SETDB1, TRIM52, STAG3L4, S100A13, ACP2, WDR74, SFI1, GPR45, OCRL, NECTIN1,
OR10C1, SLC5A2, CEMIP2, GRN, PRCP, GARS1, ALK, VASH2, GAGE1, KCTD17, SAGE1, HERC3, YES1, DCHS2, DCTN2, HBZ, RAB8A, ZNF37BP, C6orf62, E2F1, MPL, KIFC1, URGCP, ZFP30, DPH5,
PKNOX1, KIR2DL5A, NOX1, CDK5R2, RNF121, OR5I1, PRDM5, ZNF385D, LIN7B, DLG4, HGH1, NOS1, DSTNP2, TUBD1, TSPY1, H3C3, GPT, ALG3, PREX2, FAT1, KIR2DS1, NXF3, ATXN7L1, NR2C1, RUNDC3B,
ORC6, SNHG32, GCKR, KCNA5, PLA2G3, PLEKHA5, MUC7, RACGAP1, CPNE6, HBQ1, NUP160, KLHL12, SH3BGRL3, DEFB126, CBL, POLD3, BBLN, TIMELESS, HFE, ALOXE3, ZMAT5, SPR, PIMREG, CLTB, VCX2,
RAB40C, CDHR1, FAM66D, CENPA, SQSTM1, FAM186A, CYP1A2, SNTA1, KRT8, LOC100129648, CLCC1, PTGES2, CDK10, SPIDR, KRT37, FAM234B, PLCB2, TPSG1, FLT3, OR1A1, NUCB2, RITA1, CREB3, PLOD3, LLGL1,
CACNA1B, MTO1, CFAP74, PEX16, LOC282997, MCCC1, ARHGEF9, GLYAT, PIN1P1, MTHFSD, CRYGB, OCLM, ACOT9, FPR2, MAP1LC3B, NFATC2IP, REX1BD, IL36RN, SCAF11, STAT5A, HS3ST3B1, MAP7D3, PRMT2, TEC, SCN1B,
ZNF263, RAB26, HAP1, LIPT1, HTR5A, PRB4, RBMS2, CXCL9, APOF, TYMS, LILRA6, ITGB5, H2BC13, KSR1, PTPN9, REEP5, POLR2J, SPON2, FZR1, BTBD2, HPS4, BLZF1, PLD1, ATP10A, CD160,
PRY, ATP5MG, STARD8, MBD3, ZNF672, GNE, HUS1, RBM34, SLC16A4, MELTF, FAHD2A, DUS4L, SKP2, ZNF280A, PRKAR2A, POLD1, ELP1, YIF1B, PSMB4, WNT10B, ATF6B, ATP6V1F, IGHG1, MIR600HG, C1orf159,
RAD51D, OSGEPL1, C11orf71, PYGL, LMX1B, CDH22, MYBPC3, FANCC, C3orf52, CUL9, TBC1D13, AZI2, VPS13D, FAM131A, CD53, GYS2, GPR52, IRX5, SLC15A1, FGF23, ZNF174, ARHGAP1, OSM, POLR3K, GLP1R,
RWDD3, METTL9, RNF128, GYS1, LARP4B, RNFT2, CCN2, SCN10A, C14orf93, MAS1, C1orf50, DPP4, PTEN, LMTK2, EPN1, PIK3R5, CRYZL1, HLA-DPB1, INPP1, GLRX, TEAD4, COX8A, CT55, NCAPG2, TM2D1,
RRP9, SLC18A1, PKP3, SUPT3H, SC5D, CNTN6, ZFYVE21, DLGAP2, THUMPD1, LILRB3, C2CD5, ZDHHC24, MIOS, ZNF507, ZNF574, PDLIM5, POLR1E, RPS6KA4, CCDC28A, KAT8, RABEP2, FURIN, CCND3, TNK2, TMEM183A,
RPUSD2, UCN, BCKDK, SECISBP2L, GALT, BAD, SIRT4, MXD3, NEIL3, ABCC10, MMP7, COLEC10, KCTD9, BICDL1, PLAC4, MYL11, LEPROT, MTNR1B, ABCF3, YARS2, TBX21, RINT1, BRCC3, CLOCK, IGF1R
